LJP007 MCF7 24H-KW-2449-1.11
Homo sapiens, Enrichr library LINCS L1000 Chem Pert

Set type: genes differentially expressed after treatment with a drug or compound
Resource: https://clue.io/

Up-regulated or higher (81):
ABLIM1, ACBD3, ACSL3, AGTR1, AIM2, APOD, AREG, AZGP1, BTG1, BTG2, CAST, CCNG2, CD24, CD44, CD59, CDKN1A, CEACAM6, CFB, CHI3L1, CHIC2, CHN1, COCH, CP, CSTA, CUL4B,
CXCL11, CYB5A, DDB2, DDIT4, DNAJC12, DNAJC6, DSP, DST, ELOVL5, FABP4, FAS, FGF13, FHL2, FOLR1, FOSL1, GALNT7, GDF15, GRB7, GREB1, H2AC6, HLA-DQA1, IRS2, ITGB5, KRT13, KRT18,
KYNU, LAMP2, LDLR, LEPROT, MAFF, MID1, MSMO1, MT1X, MT2A, MXI1, NRIP1, OSBPL10, PHLDA2, PLIN2, QPCT, RND3, RPS27L, SCUBE2, SGK1, SMAD3, SRGN, STOM, SYBU, TBC1D9, TFAP2B,
TGM2, TNFRSF10B, TUBB2A, YPEL5, ZBTB18, ZMAT3

Down-regulated or lower (26):
CA12 CCNF CHAC1 CLEC2B COL16A1 COL5A1 COL6A1 COL6A2 CX3CR1 ELN GRWD1 HSPA8 HSPB8 IL1R2 IMPA2 LAMP5 LMNB1 MFAP4 NID2 NOP56 SFTPA2 SHB SLC35A3 SPINK1 TPSAB1
VDAC1
